# CRCGN013_HEPG2_24H:G03

Organism: Homo sapiens
Source: Harmonizome dataset Carcinogenome Chemical Perturbation Carcinogenicity Signatures
Set type: small molecule perturbation
Association: gene-small molecule perturbation associations by differential expression of gene following small molecule perturbation
Measurement: gene expression by L1000 assay

choline chloride 10.05 um perturbation at 24 h in HEPG2 (Carcinogenome)

Increased expression (36):
PPARG INPP4B MEF2C SSBP2 MLLT11 P4HTM NFATC4 CXCR4 SIRT3 CXCL2 RAB11FIP1 RRS1 TIAM1 EVL GATA2 HLA-DRA ADAM10 SFTPB EXOC5 HSPB3 EGF LCN2 SNX13 TNNC2 MBNL1
RYR1 MYL11 WDTC1 STXBP2 FCER1A RRAGA PTK2 HDAC5 CUL4B ABCA2 CIAO3

Decreased expression (28):
LDHD ST6GALNAC2 CDKN1B ZMIZ1 ZNF586 IARS2 SLC7A5 MAPK13 RPS5 ERO1A TXNDC9 UBE3C GNAS CAB39 CCNB2 SNX11 TLE1 DHRS7 TOB1 PLEKHJ1 G3BP1 MAP4K4 DNAJA3 ZNF134 TRAPPC6A
ZNF587B CNDP2 LRRN3
